Edoxaban (tosylate monohydrate)_SNU-1
Homo sapiens, Harmonizome dataset Tahoe Therapeutics Tahoe 100M Perturbation Atlas

Edoxaban (tosylate monohydrate) perturbation in SNU-1 cell line (Tahoe Therapeutics)

Set type: drug perturbation
Association: gene-drug perturbation associations by differential expression of gene following drug perturbation
Measurement: gene expression by RNA-seq

Increased expression (100):
TMSB4X HSPA5 ERO1A HSP90B1 GOLGA4 ITGB1 DSCAM ZNF292 KDM3A ADAM10 ZFAND3 MINDY2 RBM39 RTN4 CAMTA1 EZR GARS1 TXNRD1 PNISR FLNB RBPJ PABPC1 RNF145 NAMPT KMT2E
NUP58 QKI PRELID2 ANK2 UBR5 NBAS PGK1 EIF4A2 NCKAP1 RPL3 JMJD1C SRRM2 PPP2R2A B2M CDC73 ROCK1 NCEH1 PYGB SLC38A2 TMEM41B HSPA9 CCNL1 S100A6 TFG CNOT6L
COG5 SCD PTMA ADAM9 UBA6 ANKRD11 PRRC2C PPP3CA ELOVL5 GSK3B LUC7L3 EIF1 PTBP2 AKAP9 BIRC6 KMT2C TBL1XR1 EXT1 TMEM65 NCOR1 EML4 BRWD1 PRPF38B HSP90AB1 BNIP3L
TJP1 MATR3 XPO1 ZCCHC7 RAB6A TTC3 SETD5 BTBD9 HNRNPA2B1 ZFC3H1 METTL15 EPRS1 SYNCRIP ZBTB20 ELP2 HSPD1 SQSTM1 CHD1 GBE1 TOP2B NF1 MED13L VPS13A EEF1A1 RB1CC1

Decreased expression (100):
- PDE4B (phosphodiesterase 4B)
- BMP10 (bone morphogenetic protein 10)
- B3GALT1 (beta-1,3-galactosyltransferase 1)
- CPED1 (cadherin like and PC-esterase domain containing 1)
- RBMS3 (RNA binding motif single stranded interacting protein 3)
- FOXP1 (forkhead box P1)
- GLI3 (GLI family zinc finger 3)
- CCND1 (cyclin D1)
- MKI67 (marker of proliferation Ki-67)
- GAPDH (glyceraldehyde-3-phosphate dehydrogenase)
- CITED2 (Cbp/p300 interacting transactivator with ED-rich tail 2)
- HSP90AA1 (heat shock protein 90 alpha family class A member 1)
- DIAPH3 (diaphanous related formin 3)
- SLC1A3 (solute carrier family 1 member 3)
- SOX6 (SRY-box transcription factor 6)
- ALDH1A2 (aldehyde dehydrogenase 1 family member A2)
- MYO5C (myosin VC)
- TOP2A (DNA topoisomerase II alpha)
- CRPPA (CDP-L-ribitol pyrophosphorylase A)
- NAV2 (neuron navigator 2)
- PDE7B (phosphodiesterase 7B)
- TUBB4B (tubulin beta 4B class IVb)
- ZNF438 (zinc finger protein 438)
- SDK1 (sidekick cell adhesion molecule 1)
- CYB5B (cytochrome b5 type B)
- CUX1 (cut like homeobox 1)
- FER1L6 (fer-1 like family member 6)
- LOC102724023 (glutamine amidotransferase class 1 domain containing 3B)
- TUBA1B (tubulin alpha 1b)
- HSPB1 (heat shock protein family B (small) member 1)
- NPAS2 (neuronal PAS domain protein 2)
- UNC13A (unc-13 homolog A)
- POTEF (POTE ankyrin domain family member F)
- GSE1 (Gse1 coiled-coil protein)
- SMC4 (structural maintenance of chromosomes 4)
- PRUNE2 (prune homolog 2 with BCH domain)
- CALM1 (calmodulin 1)
- GALNT5 (polypeptide N-acetylgalactosaminyltransferase 5)
- PRG2 (proteoglycan 2, pro eosinophil major basic protein)
- RFC3 (replication factor C subunit 3)
- TANC2 (tetratricopeptide repeat, ankyrin repeat and coiled-coil containing 2)
- TSC22D1 (TSC22 domain family member 1)
- HJURP (Holliday junction recognition protein)
- ITGA10 (integrin subunit alpha 10)
- CREB5 (cAMP responsive element binding protein 5)
- EMP3 (epithelial membrane protein 3 (MAM blood group))
- MTHFD1L (methylenetetrahydrofolate dehydrogenase (NADP+ dependent) 1 like)
- PKP4 (plakophilin 4)
- PHACTR2 (phosphatase and actin regulator 2)
- APLF (aprataxin and PNKP like factor)
- SYNE2 (spectrin repeat containing nuclear envelope protein 2)
- SEPTIN9 (septin 9)
- BMP2K (BMP2 inducible kinase)
- TOB1 (transducer of ERBB2, 1)
- RPS6 (ribosomal protein S6)
- RPS8 (ribosomal protein S8)
- MACROD2 (mono-ADP ribosylhydrolase 2)
- MLIP (muscular LMNA interacting protein)
- KPNB1 (karyopherin subunit beta 1)
- TUBB (tubulin beta class I)
- RPLP1 (ribosomal protein lateral stalk subunit P1)
- HELLS (helicase, lymphoid specific)
- TTC28 (tetratricopeptide repeat domain 28)
- TMBIM1 (transmembrane BAX inhibitor motif containing 1)
- SHC1 (SHC adaptor protein 1)
- RPL31 (ribosomal protein L31)
- IFIT2 (interferon induced protein with tetratricopeptide repeats 2)
- IMMP2L (inner mitochondrial membrane peptidase subunit 2)
- HMGB1 (high mobility group box 1)
- AFG2A (AAA ATPase AFG2A)
- AEBP2 (AE binding protein 2)
- MICAL2 (microtubule associated monooxygenase, calponin and LIM domain containing 2)
- RRM2 (ribonucleotide reductase regulatory subunit M2)
- BCOR (BCL6 corepressor)
- HSPH1 (heat shock protein family H (Hsp110) member 1)
- DLG1 (discs large MAGUK scaffold protein 1)
- ASTN2 (astrotactin 2)
- DOCK1 (dedicator of cytokinesis 1)
- CENPF (centromere protein F)
- PHLDA1 (pleckstrin homology like domain family A member 1)
- GNB1 (G protein subunit beta 1)
- GALNT10 (polypeptide N-acetylgalactosaminyltransferase 10)
- TPT1 (tumor protein, translationally-controlled 1)
- AGAP1 (ArfGAP with GTPase domain, ankyrin repeat and PH domain 1)
- ATAD2 (ATPase family AAA domain containing 2)
- RAB7A (RAB7A, member RAS oncogene family)
- TUBA1C (tubulin alpha 1c)
- DHRSX (dehydrogenase/reductase X-linked)
- EBNA1BP2 (EBNA1 binding protein 2)
- PPDPF (pancreatic progenitor cell differentiation and proliferation factor)
- SH3TC2 (SH3 domain and tetratricopeptide repeats 2)
- INTS6 (integrator complex subunit 6)
- CEP112 (centrosomal protein 112)
- UBB (ubiquitin B)
- RBL1 (RB transcriptional corepressor like 1)
- PMEPA1 (prostate transmembrane protein, androgen induced 1)
- TBCA (tubulin folding cofactor A)
- RPL35A (ribosomal protein L35a)
- E2F3 (E2F transcription factor 3)
- IRF2BP2 (interferon regulatory factor 2 binding protein 2)
